Set: Loratadine-10 mg/kg in Water-Rat-Heart-3d
Species: Rattus norvegicus
Database: Enrichr library DrugMatrix
Set type: genes differentially expressed in rat or human cells and tissues after a compound
Resource: https://ntp.niehs.nih.gov/drugmatrix/

Up-regulated or higher (315):
Qki, LOC120102456, Pitrm1, Rps6, Hspe1, Ybx1, Rpl23, G3bp2, Hspb8, Tbca, Cnot10, Pdk4, Lyve1, Atp1b1, Kpna3, Ppp1r3c, Vim, Mrps15, Sub1, Son, Vdac2, Hadh, Penk, Amfr, Mdh1,
Cdkn1a, Calm2, Rps17, Stmn1, Dyrk2, Fgf9, Ndufb7, Psma6, Ccn2, Rnasek, Myh9, Dnaja2, Timm23, Dsp, Rps8, Ehd4, Arl2bp, Raly, Abra, Snrpel1, Rbm3, Tm9sf2, Scn7a, Atf3, Bag3,
Pofut2, Postn, Tmed2, Rps3a, Mrpl27, Tob2, Fgl2, Dusp11, LOC685548, Ube2j2, Cltc, Cryab, Ptpn11, Rps20, Tram1, Rack1, Sorbs1, Tnni3k, Pacc1, Fkbp5, Cs, Spop, Tceal8, Mgp, Psma5,
Rbis, HIAT1, Wbp1l, Cebpd, Ece1, Ivns1abp, Irf2bpl, Pcbp1, Tnni3, Lgals1, Retreg1, Ei24, Pdlim1, Gclm, Mlip, Sdcbp, Txn1, Park7, Rpl32, Hltf, Ldb3, Chchd3, Casq2, Alas1, Stt3b,
Txndc12, Kank1, Timp2, Cox8b, Klf9, Cfl1, Dgat1, Gadd45a, Mpc1, Ndufv2, Mxd4, Resf1, Gripap1, Nfe2l1, Rps5, Chrac1, Lamb1, Btbd1, Uqcrc2, Ran, Uqcrh, Thbs4, Ctla2a, Cdv3l1, Tsc22d1,
Arcn1, Churc1, Fam162a, Oxr1, Lmod2, Tmem134, Ankrd13c, Khdc4, Habp4, Ptcd3, Nnt, Tmed9, Mtx2, Stat3, Rbm39, Inpp5a, Decr1, Arl8b, Prdx1, Ppp2cb, Cd63, Anxa1, Hspa5, Hibadh, Tcp1,
Hnrnpk, Mfap5, Tmem252, Akt2, Tspan12, Atp5f1a, Rpsa, Rtn1, Timm10, Pfdn2, Rapgef5, Cstb, Lgals3, Ppp1cb, Enc1, Lmcd1, Ndufs2, Ldhal1, Itgb1, Tcp11l2, Diaph1, Dcn, Selenof, Abi3bp, Rbm25,
Selenoh, Txlnb, Tfrc, Ifngr1, Actr10, Depp1, Lum, Myl3, Ndufs6, Rnase4, Pdlim3, Adprhl1, Rhoa, Nap1l4, Afg3l2, Hmgb1, Tmem11, Sdf4, Btbd10, Tcf4, Cav1, Cblb, Palm2akap2, Acadl, Selenow,
Tnks2, Cav3, Vdac3, Rpl35a, Mtus1, Ybx3, Uba2, Serbp1, Timm8a1, Exosc4, Ltap1, Plaat3, Kdelr2, Nudt4, Klhl41, Golga7, Cd74, Stard7, Mrpl16, Stau2, Psmd2, Arf4, Col6a3, Slc25a3, Cidea,
Sesn1, RGD1563521, Fabp4, Bag1, Mdh2, Nfib, Nptn, Cept1, Sulf2, Fhl1, Lamp1, Grpel1, Pde4dip, Eif3h, Scp2, Tpm1, Plcg1, Zfand6, Ppfibp1, Csde1, Dstn, Psmb4, Prkar1a, Zfp638, Atp5mf,
Ccdc80, Htra3, Sparc, Psma2, Luc7l2, S100a9, LOC690109, Rps19, Cox7a2l, Klc1, Cr1l, Gfpt2, Dlat, Kat2b, Nme2, Vegfa, Cpt1b, Csrp3, Ndufa10l1, Dab2ip, Ndufa5, Lamtor2, Eln, Mfn2, Wsb2,
Chpt1, Aifm1, Ifrd1, Eif4e, Dnajc8, Pnpla2, Acta1, Tfam, Pdcd6, Spsb1, S100a4, Actn2, Ccdc141, Tgoln2, Poglut3, Fth1, Ppp2ca, Coq3, Tagln, Glrx2, Dars1, LOC120101643, Dennd5a, Cox10, Glul,
Kdelr1, Col4a5, Marchf6, Trappc13, Lhfpl6, Mrps30, Nek9, Urod, Xirp1, Atp6v1f, Cox7b, Bri3, Rab5if, Napg, Ldhb

Down-regulated or lower (285):
Pecr, Sfr1, Pmvk, Rbpms2, Hcfc1r1, Rab3a, Higd2a, Plekhg5, Kcnt1, Dcps, Rangrf, Lzts2, Spink8, Mcrip2, R3hcc1, Coq7, Ubl4a, Mmp14, Hand1, Gatad2b, Mylk3, Rps11, Crat, Psma4, Scn4a,
Bach1, Kmt5c, Rhot1, Adamtsl4, Itga7, Rpl10, Perp, Pdk2, Hrg, Mmp2, Cox6a2, Obscn, Dlc1, Sf3b2, Lamtor1, Stmp1, Abtb2, Rras2, Pkig, C1qbp, Gmfg, Pttg1ip, Copb2, Shank3, Ndufb8,
Iqsec2, Pip5k1c, Acsl1, Atp5f1d, Gfm1, Isg20l1, Dst, Nrbp1, Kmt2b, Akr1a1, Inhbe, Ube2b, Slc2a4, Prph, Trim72, Chst10, Tmem38a, Ccr5, Fbxw5, Akr1b1, Banf1, Dram2, Rnf114, Ldha, Mrps24,
Tmem14c, Popdc2, Slc6a8, Tnfsf12, Tnf, Gtf2h5, Serpinh1, Slc38a2, Pgap6, Doc2g, Pts, Ppp1r9b, Psmd11, Acadvl, Zeb1, Prpf6, Ltbp4, Hhatl, Cavin3, Ccnd2, Asic3, Gja1, Pgam1, Fhl2, Dync1li2,
Rab11b, Tacr1, Mavs, Hspb6, Rnpep, Ckm, Tuba1b, Phldb1, Tmem50b, Atp5mc2, Psmd4, Gpx3, Rasl10b, Cyb5a, Cavin1, Ap2m1, Trak2, Tmem126a, Vps51, Adora3, Sdhb, Pla2g5, Eva1b, S100a16, Lman1,
Irx4, Polr2c, Ypel3, Hmga2, Ntmt1, Eif5, Smad5, Nlgn2, Gemin2, Rpl29, Lix1l, Atp5pb, Gpc1, Dapk1, Slc25a4, Smpd1, Khk, Nptxr, Macrod1, Ptp4a3, Cxxc5, S100a1, Gsta2, Lage3, Atp5mc1,
Kcnk3, Bckdk, Acaa2, Tst, Acads, Cops9, Cib1, Mbd3, Adra1b, Snapin, Pcmtd2, Mybpc3, Sms, Eif2s1, Ankrd9, Kansl2, Nipsnap1, Pkp2, Nedd4, Tle5, Bsg, Gypc, Napa, Septin4, Arhgap21,
Rrp7a, Sh3bgr, Echs1, Tpt1, Bag6, Selenop, Sert1, Capn15, Kgd4, Pklr, Sgcb, Ccdc47, Brd2, Map2k5, Foxa3, Atp6v1c1, Immt, Araf, Cd36, Mgat3, Faap24, Wbp2, Cisd1, Phospho1, Ppp1r14c,
Med1, Atp5po, Fech, Baat, Pkdcc, Golga4, Src, Ctdsp1, Hopx, Trim27, Pabir1, Ywhag, Nsa2, Tcea3, Trnt1, Sars1, Mrpl17, Ibsp, RGD1561181, Alas2, Pdk1, Pcsk7, Ppa1, Acad8, Ddx6,
Rpl6, Vegfb, Psmb3, Clcn1, Cox14, Plpp3, Prpsap2, Naxe, Ccng1, Mag, Jup, Mrps5, Hk1, Glod5, P4hb, Abcf1, Ppp1r18, Coa5, RT1-Da, Itm2c, Psme1, Dus1l, Srsf5, Ppp2r1b, Puf60,
Mcee, Rpl39, Rexo2, Triobp, Cyp4b1, Tubb4b, Grn, Snw1, Plec, Cpd, Pitpnb, Ghdc, Rai14, Ddit4l, Acat1, Pcsk6, Cep85, Trim63, G0s2, Rgs5, Map2k1, Slc6a18, Rps15, Atp5mc3, Rrad,
Atp5f1c, Abhd18, Slc4a3, Alpk3, Papss1, Kcna2, Ciapin1, Derl1, Ndufaf8, Dusp2
